A549 ALVESPIMYCIN 100NM 24H
Homo sapiens, Enrichr library Sciplex Drug Perturbation Signatures 2025

Set type: genes differentially expressed after treatment with a drug or compound
Resource: https://jaspar.elixir.no/

Up-regulated or higher (500):
GOSR1, HECW1, FLNB, HSPA8, HS6ST1, RARB, ITGB1BP1, PPFIA1, CTIF, ZNF146, ATP1B3, RPL13A, RPL8, PRRC2C, NEK1, CMTM8, SEPTIN9, LBR, SLC38A9, RPS27A, ST3GAL3, MYLK, PTP4A1, MCCC2, PPHLN1,
LARS2, AFF1, RPLP2, ANKRD17, ZNF331, UBXN4, KIF21A, TBK1, PGK1, CUX1, NCAPD2, P4HA1, GLIS3, ARHGAP42, MED13L, AFTPH, GEN1, PABPC1, TRIML2, GCLC, VPS50, GALM, HDLBP, CTNND1, LARP4,
SETD5, ANKRD33B, PIKFYVE, RPS6, TKT, LGSN, GMDS, KRT18, AKAP12, USP13, GXYLT1, HMGB1, CEP290, UBA52, MLH3, RIC8B, SLC7A7, DSPP, RPS5, USP3, SEC16A, CYP4F3, CLU, ALPK2, DHX57,
UBAP2, RBM20, FLVCR1, RPS12, RPL19, HSPH1, TBCE, TPT1, DNTTIP2, INTS1, HERC4, COX4I1, ALG14, HCFC1, BLVRB, RPL38, MYO10, PTGES3, NFX1, NINL, NOTCH3, SOS1, HELB, OPHN1, RBM47,
CPLANE1, LMTK2, RPL30, USP47, SLC35D2, APTX, ABCC1, CRIM1, MIS18BP1, MXD4, KCMF1, CREBBP, ARID4B, NIPBL, XPO5, LARGE1, CNOT4, NAA25, TTC7A, SIK3, WDFY3, MUC5AC, MSI2, COPB2, MPRIP,
RNF19A, DYNC1H1, TXNRD1, TTLL10, FOSL2, CADM2, MEGF9, NLGN4Y, SUSD6, EGFR, MED13, RPS16, TNFAIP8, POLK, CMIP, KIF4A, FA2H, BASP1, SUMO1, MAP4, NAP1L1, RAB2A, SNRNP70, RPL12, RHOT1,
PLOD1, USP9X, NRIP1, XRN1, TLR6, PHC3, CD46, TEAD1, TNRC6A, PRMT3, YTHDC2, KCTD3, WRN, DENND5B, ANXA11, CA12, VCP, TTC39C, RPS29, VPS35L, PHACTR4, TRIM26, FGD6, ZNF777, TFRC,
HSPG2, RPLP1, AFAP1, RPL18, RHOF, ERGIC1, MLXIP, VASH2, STAM, STIP1, NSRP1, EIF3A, SMAD3, UBAP1, EIF4B, PIGN, PARD6B, SNAP25, RPL10A, HP1BP3, RBPMS, ASAP1, NBAS, TNPO1, SYT17,
FKBP4, PDE10A, TRPC4AP, RANBP2, CACNB2, PTPRS, AHCYL2, TP63, GPBP1, BTRC, RASAL2, LINGO2, SPAST, ABHD2, WWC2, KIAA0319, SLMAP, JARID2, IGF1R, GOLGB1, GALNT1, SVIL, SLC7A5, SEZ6L2, AKAP13,
COL4A4, FZR1, SBNO1, GCLM, SAMD4B, USP8, LMO4, HMOX1, TRAK1, RPL23A, DAPK1, KDM4C, DNAJA1, NEDD4L, CCDC14, LDHB, TANC2, CALM1, PHLPP1, RBFOX3, HSPA4, TYW3, ARHGAP21, AKAP9, KANK1,
PHF3, SRRM2, ARRB1, PHLDB2, DCAF6, BIRC6, HSPA1A, RAB40B, BFAR, ADAM9, PAWR, UBR4, RPS18, ESYT2, CCT3, RPL28, MRPL13, EVA1C, ABCD3, RPL37, EEA1, HSPD1, RPTOR, ST6GAL2, PACS1,
IL6R, PHF14, USO1, PTER, GPATCH8, NR3C1, RAB3GAP1, RPS9, NAP1L4, MSL2, PRSS23, PALLD, RBM25, DSG2, PRICKLE2, PPP1R12B, RIMKLB, UBC, ZBTB20, HSPA9, TRIM56, MON2, CSGALNACT1, PNN, HEXA,
PDGFD, HSPB1, RFX3, RPLP0, TBC1D14, SRSF4, MYOF, FANCI, STK38, SPG7, METAP2, USP9Y, DPY19L1, CASP9, CDIPT, TFDP2, TPR, MARK3, PRUNE1, MDM2, ROCK2, ASPM, ACYP2, ZMAT4, BRD4,
RPS21, GBE1, DDI2, FOXK1, TMEM120B, FAM13B, ZSWIM6, RPL27, SLC25A36, CPEB4, CHD3, ACTN4, PIP5K1A, MAPK6, KAT6A, ENAH, JAK1, ARID2, IMMP2L, FLNA, LRRFIP2, CARMIL1, UTP20, STOM, METTL8,
CORO1C, ABL2, RPS15A, MALT1, MYO5C, CUL4A, IGFBP4, RPS7, ITPR2, PTPRJ, PIK3C2A, N4BP2L2, SNAPC3, NUMB, FXR1, RPS19, ECPAS, GPAT3, SESN3, SFT2D2, PDE3A, PRKCI, HNRNPLL, CPT1A, UBA2,
FOXP1, PDE7A, CLIP1, AP2A2, PKP4, HPCAL1, CLASP2, DCAF12, HECTD4, PTK2, CCT2, GIT2, GTF2I, EPB41, NOVA1, PTAR1, C1S, TLK2, SYNE2, VAPA, RAB10, TM4SF20, MTFR1, HSP90AA1, WSB1,
ABHD3, ATXN2, RUFY2, ARIH1, CHD1, CADPS2, MAP7, GSR, MAP3K14, RARRES1, RBBP6, DOCK10, DGKD, GLYAT, MB21D2, PTPRK, CCT4, SRGAP1, FDPS, HPRT1, CHORDC1, SECISBP2L, GRAMD1B, IQGAP2, TNKS2,
TGFB2, ARFGEF2, GRIN2B, AHSA1, LNX1, DCAF7, SLC20A2, EYA4, RPL37A, DNM1L, PPP6R3, EPB41L5, ATG14, CTSB, UBR2, ABHD12, PTGR1, ABCC2, UBE2H, NRCAM, FER, CENPF, TJP1, SNX5, OAT,
USP34, ZMYM4, LRSAM1, SYT1, HSP90AB1, REEP3, GALNT11, ABCC6, CCNI, NPRL3, PLPP1, PUM2, SLC43A2, GCNT2, RPS8, TAF15, LATS1, TMPRSS4, PCGF5, IPMK, SPATS2L, NOP58, EFNA5, PCDHB16, CREB3L2,
HUWE1, WDR81, COL4A3, VDAC2, MYO1B, ZNF638, SMG1, TMEM164, SFTPA2, MAP4K3, TASOR2, IQCB1, RPL15, DDX42, PALS2, EBF1, MAML2, MTFMT, LIMD1, GNPDA1, TUT4, ZKSCAN1, KRCC1, RPSA, TMOD3

Down-regulated or lower (500):
ABCC3 ACACA ACSL3 ACTG1 ACTN1 AFF4 AGAP1 AGR2 AHNAK AHNAK2 AKR1B10 AKR1C2 AKR1C3 AKT3 ALCAM ALDH1A1 ALDH3A1 ANAPC5 ANK3 ANKIB1 ANP32A ANTXR1 ANXA1 ANXA13 ANXA2
ANXA4 AOPEP AP2B1 APP ARHGAP18 ARHGAP26 ARHGEF11 ARHGEF28 ARL15 ARPC2 ARTN ASH1L ATAD5 ATE1 ATP13A3 ATP1B1 ATXN1 AUTS2 AVPI1 AXL BAIAP2L1 BCAS3 BCL2L1 BHLHE40 BICC1
BICD1 BICRAL BMERB1 BMPR1B BMPR2 BRI3BP BSG BTBD7 BTBD9 CACNA1D CACNA2D1 CADM1 CALR CAMKMT CASK CCDC57 CD151 CD44 CDC123 CDC50A CDR2 CEACAM6 CENPP CEP112 CHD7
CHD9 CHLSN CHST11 CLASP1 CLDN2 CMSS1 CNTN1 CNTNAP3B COMMD10 CP CPLX2 CRK CRTAP CST3 CTCF CTSD CYB5B CYP24A1 CYRIB CYSTM1 DAD1 DCBLD2 DDX50 DENND1A DENND4C
DGKH DHDDS DHRS3 DIAPH2 DIDO1 DKK1 DMXL2 DNAAF9 DNAJC1 DNAJC22 DNM2 DNMBP DOCK4 DOCK5 DOCK9 DST DSTN DTL DTNBP1 DUSP16 DUSP4 ECE1 ECT2 EDN1 EFTUD2
EHBP1 EIF4G1 EIF4G3 EIF5AL1 ELF3 EML4 ENO1 ENOSF1 ENSA EPAS1 EPB41L1 EPHX1 EPS8 ERC1 ERC2 ERRFI1 ETV5 ETV6 EXOC6 EXOC6B EXT1 EZR FAF1 FAF2 FAM107B
FAM168A FAM193A FBXL20 FBXW7 FCGBP FCHSD2 FGFR1 FILIP1 FKBP5 FMNL2 FN1 FNDC3B FOSL1 FOXJ3 FTH1 FTL FUT8 GALNT10 GALNT15 GAPDH GATAD2A GATAD2B GLI2 GNAQ GNB1
GPCPD1 GPX2 GRAMD1A GRB14 H1-10 H3-3B HIF1A HIPK2 HIPK3 HLCS HM13 HMGA2 HNRNPL HNRNPUL1 HSP90B1 HSPA5 ID1 IGF2BP2 IGF2BP3 IGSF1 IGSF11 INPP4B INTS7 INTS8 IPO9
IQGAP1 IRS2 ITFG1 ITGA3 ITGA6 ITGB1 ITGB4 ITSN2 KCNT2 KDELR1 KIAA1328 KIF13B KIFC3 KLF12 KLF7 KMT2A KPNB1 KRT7 KRT8 KRT81 KYNU L2HGDH LAMB1 LAMC1 LDLR
LDLRAD3 LDLRAD4 LIPH LITAF LMNB2 LOC112694756 LPGAT1 LPP LRMDA LRP10 LRP5 LRP8 MACF1 MACROD2 MAGI2 MAML3 MAP1B MAP2K6 MAP3K2 MAP4K4 MAPK1IP1L MCM6 MCU MED29 MFHAS1
MKI67 MLEC MLPH MRPS34 MSH2 MSH3 MTA3 MTHFD1L MTUS1 MUC5B MYADM MYH10 MYO5A NCEH1 NCOA2 NCOA3 NCOA7 NCOR1 NDUFAF6 NECTIN2 NEDD4 NEDD9 NFATC2IP NFIA NHS
NHSL1 NOSTRIN NPAS2 NR1D2 NR4A1 NR6A1 NRF1 NRG1 NRP1 NSD2 NT5C2 NTN4 P3H4 P4HB PA2G4 PALB2 PAQR5 PARD3 PARD3B PATJ PBX1 PCCA PCED1B PCLO PCSK5
PCYOX1 PDE4B PDE8A PDIA3 PDIA4 PDIA6 PDLIM5 PDXK PDZD8 PEAK1 PFKFB3 PFN1 PHF20 PICALM PIGU PIK3CB PITPNC1 PKM PLA2G4A PLAUR PLCB1 PLCB4 PLD3 PLD5 PLEC
PLEKHA5 PLEKHA7 PLEKHH2 PLIN3 PLS1 PMEPA1 PNPT1 POC1B POGZ POLR1A POLR2A PON2 PPARG PPFIBP1 PPIB PPM1H PPP2R5E PPP3CA PRG2 PRKCA PRKCE PRKCSH PRKD2 PRPF3 PRTG
PSEN1 PTBP3 PTGS2 PTMA PTMS PTP4A2 PTPN12 PTPRG QRICH1 R3HDM2 RAD51B RALGAPA1 RAP1GAP2 RAPH1 RASEF RBM41 RBMS2 RERE RIN2 RNF115 RNF130 RNF213 ROBO1 RORA RPH3AL
RPL4 RRBP1 RRP12 RTN4 RUVBL2 S100A11 S100A4 S100A6 SATB2 SCAI SCAPER SCD SCN8A SDC1 SEMA3C SEMA4B SERPINE1 SETBP1 SH3D19 SH3PXD2A SH3PXD2B SH3RF1 SHANK2 SHLD1 SHLD2
SIN3A SIPA1L3 SKIL SLC12A2 SLC1A5 SLC35B4 SLC35F3 SLC38A1 SLC38A2 SLC39A11 SMAD5 SMAD6 SMC1A SMOX SMYD3 SND1 SNRPB SNX29 SP3 SPECC1 SPICE1 SPRED1 SPRED2 SPTBN1 SQSTM1
SREBF2 SSBP2 SSH1 SSR3 ST3GAL5 STK39 STX8 SUMF2 TACC1 TANC1 TANK TASOR TAX1BP1 TBC1D5 TBC1D8 TCF7L2 TFPI TFPI2 TGIF1 TGOLN2 THADA THSD4 THSD7A TLK1 TM4SF1
TMBIM6 TMEM44 TMSB10 TMTC2 TNFRSF1A TNFRSF21 TPCN1 TPI1 TPM4 TRAM1 TRAPPC12 TRAPPC9 TRERF1 TRIM44 TRIP12 TSPAN14 TSPAN4 TTC28 TUBA1B TUBB TUBD1 UBASH3B UBE2G1 UBL4A UBTF
UCHL1 UGGT1 VASP VCAN VEZT VIM VMP1 VPS13C VPS54 WDR73 WDR82 WIPF2 WNK1 WWOX WWTR1 XIAP YAP1 YIPF4 YME1L1 YWHAE YWHAQ YWHAZ ZC3H3 ZNF609 ZNF704
